Set: CPC009 MCF7 24H-BRD-K39866321-10.0
Species: Homo sapiens
Database: Enrichr library LINCS L1000 Chem Pert
Set type: genes differentially expressed after treatment with a drug or compound
Resource: https://clue.io/

Up-regulated or higher (69):
PODNL1 SGF29 IL16 PDE4DIP ATP2B1 FAM149B1 FOXC2 NSUN5P1 PPP2R5D LIMCH1 APEH CCND2 F11R PEA15 NPAT ACSBG1 CCL18 ARHGEF10 HNRNPAB COL2A1 EDA2R KDM6A GULP1 ZNHIT1 SRC
ATRAID PRPF18 CTBP2 SH3BP5 EGFR SLC22A1 NR3C1 AP1M2 CEP76 BCLAF1 AKR1B1 RPL18 LMX1B EIF5A DCAF7 ARF6 HTR5A CAPN10 BBIP1 ZNF443 SSTR3 TMEM132A PLXNA1 CD36 FAM153A
CLEC7A UBQLN2 CCDC30 CAPG PLXDC1 EI24 CIZ1 LRFN4 ASMTL CDC40 MAP1LC3B ZRSR2 PIGB ENDOU ALX3 AP1S1 BAHCC1 PPFIBP2 ZPBP

Down-regulated or lower (75):
ELAVL1, POU3F2, ING1, INF2, ADAM2, CENPC, CCL18, ADAM10, ACOX3, CALU, ATP2A3, MOCS2, RAI14, MYDGF, DENR, ACTB, DHX9, ASS1, DRD1, BCAR3, ARRB2, ACVR1, CTRL, EPM2A, CD8B,
CD7, CBLL1, CAPNS1, CCDC59, FLNA, LSR, PRCP, HCG4, ARID3B, ETF1, H4C4, FLJ42627, LAGE3, ASCL1, GRIN1, C11orf71, CDK18, ZBTB3, CES3, CFHR4, ERG, BABAM2, CDKN1A, CREBBP, TMCO1,
COMT, DUSP3, KIF14, DYNLT3, CALM1, AGL, CNTN2, CAPRIN1, GCG, DCAKD, MYL9, DECR1, ADGRA2, BTF3, FLT1, MEF2C, C14orf93, ANGPTL2, ELAVL4, ELOVL6, IGHM, TMEM267, CPS1, RPL39L, CALCRL
